# Blood red proteomic functionally relevant, PMC5991592 (Table3)

Organism: Homo sapiens
Source: Enrichr library Table Mining of CRISPR Studies
Set type: hits from tables of published CRISPR screens

Genes (28):
ACTB ADD1 ADD2 ANK1 BCAM BSG CA1 CD44 CD47 CD55 CD59 DMTN EPB41 EPB42 FLOT2 GYPA GYPC HBB ICAM4 MPP1 RHD SLC14A1 SLC2A1 SLC4A1 SPTA1
SPTB STOM TMOD1

Study: PMC5991592
